Organism: Mus musculus
Source: Enrichr library RNAseq Automatic GEO Signatures Mouse
Set type: genes differentially expressed between conditions of a GEO RNA-seq study

Up-regulated or higher (250):
Emilin1, Traf3ip3, C1qtnf2, Fbxo5, Slc7a7, Ccdc136, Klhl42, Cd38, Cd209f, 2900026A02Rik, Qprt, Retreg2, Col5a1, Avil, Tifab, 1110038F14Rik, Snx32, Zswim9, Gtf2e1, Gm5138, Spon2, Dcp1b, Gm2574, Six1, Zfp113,
Inip, Rhox4d, Tmem107, Ostc, Lig1, Cd46, Pdcd2, Rad51c, Zfp607b, Mogs, Ptx3, Btbd19, Micall2, Col3a1, F11r, Vps37d, Reep2, Rims4, Icam2, Gng11, Rad51ap1, Serpinc1, Gjc2, Marcks, Arnt2,
Capn12, Gpr162, Plxdc1, Fkbp11, Col5a3, Klf10, Spry1, Zfp692, Psd4, Cldn1, Akap5, Gm37601, Klf11, Efhd1, Alas2, Ckb, Ppil3, Pyurf, Rab13, Lsm7, Myo7a, Tmem181a, Exoc3l, Zfp105, Tfap4,
Kmt5c, Arl4d, Ddn, Rad51, Galnt6, Gabre, D430019H16Rik, Slco2b1, Rtp4, Shfl, Slc50a1, Slc25a27, Arap3, Rcc2, Rnf144a, Cnpy3, Dpep2, Tmsb10, GM9747, Entpd2, Hck, Tpra1, Osr1, Zfp992, Eln,
Klhl3, Mustn1, Rfc3, Gm6882, Knstrn, Fggy, Dcdc2b, Lipt1, Cbr2, Camkmt, Opn1mw, Stk11ip, Cbr3, Tent2-ps1, Vtn, Hcls1, Tmem263, Ermap, Glis2, Pla2g4b, Slc6a2, Cit, Npas2, Wdr97, Top2a,
E030030I06Rik, Emilin3, Dll1, Dact3, Neurl3, Tmed3, Tpsb2, Mki67, Chtf8, Cntrob, Terf1, Snca, Ybx2, Mmp9, Col4a1, Anpep, N4bp3, Rimklb, Nav1, Cd248, Gm6685, Ppp1r3d, Tmem82, Pmepa1, Klhl31,
Tril, Trib2, Zfp414, Magee1, Siglecg, Fscn1, Lonrf2, Hook2, Zfp862-ps, Zfp580, Apobr, Pwwp2b, Tnfsf13b, Tmem158, Lgals9, Trim12a, Ca12, Klk1b22, Fkbp9, Folr2, B3galt6, Hbb-bt, Tprn, Gamt, Unc13a,
S1pr3, Cma1, Parp10, Cd59b, Adgrg5, Dynlt1b, Gm10286, Iqce, Msantd3, Neurl1b, Prnd, Wrap73, Mmgt2, D630044L22Rik, Fcgr2b, Mymk, Etv4, Mfsd12, Or51e1, Gm10566, Zfp60, Mcpt4, Plekho1, Zscan2, Xntrpc,
Rac2, Fes, Kcnh2, Aplnr, Niban3, Pde2a, Ccnd1, Oaz3, Gins3, Cd82, Dhfr, Rhoc, Ngfr, Dlg4, Ada, Hbb-bs, Lrfn4, Vmn1r65, Mcm5, Ncf4, Scarf1, Megf6, Egfl8, Hba-a2, Cyth4,
Nfkb2, Emp2, 4931440P22Rik, Fzd2, Tekt1, Samd14, Pdgfra, Gm14434, Il12rb2, Hba-a1, Sdf2l1, Zfp57, Nr6a1, Slc7a11, Sh2d4a, Xaf1, Saal1, Bcat1, Engase, Stap2, Mfap2, Pcyox1l, Tkfc, Cpa3, Slc2a4rg-ps

Down-regulated or lower (250):
3110001I22RIK, Abhd6, Acvr1b, Adamts1, Adamtsl4, Adcy2, Adgrf5, Adh7, Adrb2, Aen, Aff1, Ahnak, Akap13, Aldh1a7, Aoc3, Apold1, Arid5a, Arl13b, Asap1, Asb15, Atf3, Atosa, Atrnl1, Avl9, Axin2,
Bambi, BC023105, Bcar1, Bcl9l, Cass4, Cbln2, Ccbe1, Ccn2, Cd14, Cdc42ep3, Cdh4, Cep85, Chd6, Chdh, Ciroz, Cnst, Cpeb3, Cracd, Csmd1, Csnk2a1-ps3, Csrnp1, Cxcl1, Cyren, Disc1, Dkk2,
Dnajb1, Dok7, Dusp5, Dzip1l, Efl1, Egr1, Egr2, Ell2, Enah, Enc1, Eno1, Errfi1, Erf, F2, Fgd3, Fos, Fosb, Fras1, Frmd4b, Gabra1, Gem, Gla, Glb1l2, Gm12366, Gm13394,
Gm14410, Gm20517, Gm26712, Gm28035, Gm3411, Gm42791, Gm43110, Gm4841, Gm6123, Gm6210, Gm6505, Gm6560, Gm7008, Gpr157, Gramd2b, H2-Q10, H6pd, Has1, Hbegf, Heph, Hhipl1, Hmox1, Hsp90aa1, Hspa1a, Hspa1b,
Htra4, Icam1, Ier2, Ier3, Iigp1, Il15ra, Il1b, Il6ra, Ints6, Irak3, Irf4, Itga5, Itprid2, Jade2, Jun, Kcnf1, Kcng4, Kcnj3, Khdc4, Kif3b, Klf6, Klhl29, Lamc2, Lin9, Lnx2,
Lonrf1, Lrig3, Lrrc14b, Lrrk1, Ltbp2, Maco1, Map3k6, Map3k8, Mbd1, Met, Mical2, Micall1, Mtarc1, Mtmr11, Musk, Myh10, Nab2, Ncoa3, Nedd9, Nemp1, Nfatc1, Nfkbid, Nfkbie, Nfkbiz, Nkrf,
Noct, Nolc1, Nr4a1, Nrip1, Osgin1, Osmr, Otud1, Pard3b, Pck1, Pclo, Pdzrn3, Peli1, Pibf1, Pik3r1, Plekhm3, Plin1, Plin4, Plk3, Plxna2, Podn, Pon3, Pparg, Ppat, Ppp1r10, Ppp1r15a,
Ppp1r15b, Prkd1, Ptar1, Ptger3, Ptgs2, Ptprd, Rap1gap, Rasd1, Rbm4, Rc3h1, Rell1, Rev1, Rps2-ps6, Rreb1, Rsad1, Rsph3a, Rtraf-ps, Sap30, Sat1, Sbk3, Scd1, Serpina3c, Serpine1, Sertad1, Setbp1,
Slc19a2, Slc25a30, Slc38a2, Slc44a3, Slc6a6, Slc8a3, Smcr8, Socs3, Sowahc, Spata31f1a, Sphk1, Strip2, Stxbp4, Styxl2, Tada2b, Tagap1, Tatdn2, Tecrl, Tent2, Tent4a, Tgfbr1, Thsd7b, Tigd4, Tmcc1, Tmco4,
Tmem131l, Tnfaip3, Tnfaip6, Trappc12, Trib1, Ttc39b, Tuft1, Uap1, Ubc, Ube4b, Ubxn7, Ust, Vasn, Vps54, Wnk3, Xirp1, Zbtb43, Zfand2a, Zfp264, Zfp35, Zfp46, Zfp655, Zfyve28, Sp2, Zup1

Gene list: Skeletal-Muscle Specifc Gprc6A Mice GSE75919 1
Study: GSE75919
